Gene list: MCF7 BMS-754807 10UM 24H
Species: Homo sapiens
Database: Enrichr library Sciplex Drug Perturbation Signatures 2025
Set type: genes differentially expressed after treatment with a drug or compound
Resource: https://jaspar.elixir.no/

Up-regulated or higher (495):
UBR5, CNOT6L, LITAF, SSR3, CEACAM6, RPL22, SMIM14, RPLP0, CASK, UBE2H, NCOA4, MAML3, PPP4R3A, SPAG9, ACBD6, PTPN12, RFTN1, MCC, OGT, NCEH1, PTPRF, BTRC, ZYX, GTF2I, BASP1,
SYTL2, DRAM1, VAV3, ELOVL2, COX6C, LMNB2, NOS1AP, SRGAP1, PAN3, PREX1, COA1, USP3, TTC7A, RNF43, TBC1D5, LEPROT, RAB11FIP1, CCDC91, NAV1, SLC25A39, ATP9A, TRAF3, FAM193B, CAMK2D, RPL12,
OSBPL1A, NMD3, TBCE, SETD2, TRIM4, SLC22A15, RPS11, LDLRAD3, PCDHB16, HNRNPA3, CROT, ELP3, DNAJB6, TOGARAM1, TMCC1, ZNRF3, FAM174B, SUPT3H, INHBA, MLPH, CSNK1A1, RNF139, EP400, NSD1, SIK3,
MGLL, GFOD1, ISG20, BCAR3, HSF1, LARP4B, RB1CC1, ATF7IP, STK40, VPS13C, ARHGAP10, DOCK1, RALGPS2, YWHAZ, NAALADL2, ZKSCAN1, STXBP4, HIF1A, MB21D2, SUMF1, EML3, PGCKA1, GPCPD1, PBX1, CDK13,
IGFBP5, TRIM33, TRPM7, FHIT, DTD1, SNED1, MRTFB, ELF3, AFF4, PDPR, LTBP1, PPCDC, DOP1B, LARGE1, WWP1, MEIS1, KDM4B, PPP2R5E, ZNF282, PARD6B, POM121, INTS7, NSMCE2, BRAF, SIAH2,
TIMP3, ADAM10, SLC24A3, ST3GAL1, NHSL1, ITPRID2, ZCCHC2, LANCL2, MALRD1, CMYA5, SVIL, GOLGB1, CDC5L, ZSWIM6, PSPC1, AFDN, FBXW11, PLXNA3, EIF3E, NQO1, DNMT3A, H2BC5, SLC2A10, CD55, MXD4,
CEMIP2, CNKSR3, EIF3B, FUT8, GPD1L, ATRNL1, TUBB4B, KIAA0319L, PPP1R1C, PRKG1, NCAM2, CACNA1D, HSH2D, ABCA12, CCT2, UST, PARVA, C5AR2, MTUS1, DIPK2A, BCAS3, PA2G4, AVL9, NCOA3, RPL30,
RALGAPA1, MYOF, PITPNC1, SLC26A2, ALKBH1, MBTPS1, RUNX1, CYRIB, COBL, GSPT1, ZIC1, CPEB2, INTS6, TP53INP1, CTSA, ABHD2, DENND4A, YPEL3, ELAPOR1, GPATCH2L, RERG, HELZ, SESN2, RASEF, CAPN8,
SMAD5, PDE8A, PLEKHA7, HIVEP3, WDFY3, ZC3H4, FOSL2, IGF1R, RPS6KC1, PLCXD3, GAN, ANKRD26, MYO16, AFF1, KBTBD2, NBPF15, EVL, CD9, CD44, IRS1, TFF1, EPHA6, IER5L, CCDC170, SNX6,
ADNP, STC2, TRPS1, MORF4L2, SLC44A1, IGSF1, MYLIP, PSME4, RPSA, H2BC8, LRP10, RGS12, OSBPL10, ECHDC2, IP6K2, XBP1, TPD52L1, SPIRE2, KAT6B, ESR1, EEIG2, PGRMC2, GDNF, DOCK9, SESTD1,
HS6ST1, NCOA2, RBM47, ZDHHC14, CHPT1, RPS6KA3, PNISR, TMEM117, TMEM150C, H3C4, ARHGAP21, PDLIM5, RECQL, H1-10, RNF150, SLC6A14, CCT7, SLC7A5, DTNA, SLC12A9, NR3C1, COL4A5, SFSWAP, MDGA2, PACS1,
TSPAN15, PPP2R5A, NCOA6, SPTBN1, DLG1, GTF2A1, TRIM56, FAM193A, NRP1, HNMT, ZMYM4, CDC14A, RPS10, STAU1, PPP2R2A, TBX2, TJP2, RXRA, CRADD, PODXL, JUND, RGS6, ETFA, GPHN, CTNND1,
CADM2, DMGDH, CDC42SE2, KPNA4, AGPAT3, UBE3D, ERBB3, XPO4, NRCAM, DNMBP, TUFT1, DGKZ, VSIG10, DYNC2H1, ATXN3, RAB3GAP1, DECR1, BBOF1, MAL2, THSD4, FLNB, CTNND2, HS3ST3A1, N4BP2, ACYP2,
RAB7A, RMDN1, RPS24, CDYL, SYT10, AEBP2, OGDH, AMMECR1, ELF2, ESYT1, BCAS4, PPM1B, SLC39A6, SGCG, RPS14, H2AC6, CTNNA1, RPS17, ZC3H14, ESRRG, PABPC1, KSR2, SPATS2L, CNOT4, SCFD1,
SSBP1, RABEP1, FOXA1, ERBB4, CDYL2, ATXN10, GREB1L, MACROH2A2, GLCCI1, PTPRA, RAB5A, HILPDA, MTX2, BNIP3L, PRICKLE2, DNAJC1, LAMA4, NUFIP2, COX7A2, FOXP1, ZNF248, LCORL, ITCH, SAMD12, GSN,
SGMS1, BATF, UBE2G1, CAPN9, MTREX, PPM1H, RPS12, HERC1, XRN1, PICALM, INF2, ZMYM5, PAWR, DSCAM, PEBP1, PCBP2, ZZZ3, H3C12, SOX4, GREB1, DAAM1, DEPTOR, SNX5, EIF3A, SDCCAG8,
RPL7A, PERP, ANKRD27, KSR1, ITGA2, KMT5B, CPPED1, PKIB, ELP2, PPM1K, MIDN, GPRC5A, PLA2G12A, ZNF331, ZHX2, SEMA5A, SYNPO2, TMED3, SPTSSB, TBC1D9, IBTK, ALPK1, EEIG1, BAZ2B, LONRF2,
RPL11, NHERF1, CDH18, ARMH4, DDX46, PLCB1, ADD1, PUM1, FAM168B, PCMTD1, TNRC6C, STMP1, MAP4K3, RCOR1, AGAP1, INIP, DNAAF3, GLRA3, KIF16B, RXRB, EIF2AK3, ABCA5, MTSS1, MPP2, PALLD,
SYTL4, NEK8, AKR1C2, CUX1, SLC35F5, TJP1, RPL37A, HEXA, MYO10, FXYD3, HSP90AA1, MAST4, SPOPL, GFM1, FBXO28, GLRX3, WDFY2, CELSR2, RNF149, LYPD6B, CALCR, HECW2, ITGB1, COG4, RPS6KA5,
GSK3B, BAG1, MAP3K14, N4BP1, SLC38A9, WIPF1, ERBB2, PTK2, ACER2, UBE3A, SNRPA, PHF21A, TMEM65, DLG5, EMCN, ERC2, MMAB, IQANK1, DCDC2, PRDX1

Down-regulated or lower (498):
PMP22 ALG3 MIDEAS SF3B1 KRT8 PLXDC2 DHTKD1 PIEZO1 SIN3A PSMD12 SIPA1L1 PRC1 EIF4G1 USP8 SIDT1 MRPL13 GCLC CTSD MGAT5 TM9SF3 FAF1 TUBD1 MAPKAP1 RABEPK BRIP1
DIAPH1 SLC38A1 NF1 CUEDC1 NPM1 ATXN2 SREBF2 PANK2 ASPM RILPL1 AGR2 ERBIN QKI MARK3 SEMA3C RPL35A VPS45 PTBP3 NRBP1 USP32 JARID2 XPO1 PARD3 ZMYM2 SORT1
SCAF11 SRGAP2B RPS8 GSE1 HMGB1 MAVS ACIN1 TRIP12 SMURF2 IDI1 THBS1 MED12L SUPT20H GON4L NR6A1 HNRNPK UTRN CMIP COX8A MDM2 NUCKS1 PPP1R13B MAP3K2 APOD PTPRK
SLC35E3 SRPK2 CERCAM PPP6C CALM1 GNB2 RABGAP1L ZNF148 NTN1 HIPK2 UBE2O WDPCP ABL1 OSBPL9 FLNA ASF1B CCNK YWHAE WWC1 CDKAL1 CALM2 SYAP1 ARL15 USP34 LRCH1
EPN2 SIPA1L3 CACNG4 ODF2 BRCA2 CANX DSPP XIAP GNB5 PRRC2C FGD4 SCUBE2 SF3B3 LY6E RBL1 SETD3 NGLY1 ATXN7 TOP6BL MCM10 TPM3 PIGL RPS28 TCTN3 RPL8
MYB RAB10 TMPO CTTN LSG1 P2RX4 RTF1 ADAR NUP205 MKI67 RHEB WWC2 MTHFD1 GAPDH UNK SPTAN1 TMEM245 NMNAT1 IFI6 FREM2 PRLR NRG3 CD81 EML4 GLG1
TNPO2 FGF12 SLC25A1 RPRD2 INPP4B AOPEP ZDHHC9 ADGRL1 ZMYND8 FAM168A PSMA5 DNASE2 KDM5B BRI3BP TMEM64 RPS29 TPD52L2 CYB561 KRT19 S100A10 MRPS18B SEC16A HMCN1 TCF7L2 SLC7A1
HSPA5 P4HB LIN52 PPP1R21 BIRC6 SENP5 ABR FBXL18 PARP14 PPP2R2D RIN2 AKAP9 IQGAP1 PTRH2 IDH2 NCAPD2 GFRA1 NEO1 CFDP1 GALNT6 CLSTN1 TBCD SP3 HMGN1 VPS54
NPAS3 YTHDC1 SLC25A2 DIDO1 GATA3 MMS22L UQCRC2 PSMD6 EIF5 ATXN7L1 EMSY LAPTM4B DHRS7B TMBIM6 MRPS27 REV1 GALNT2 KRT18 TASOR2 CDV3 UBE2K RSF1 MLEC TRAPPC9 SEPTIN9
APPBP2 DLGAP3 AGFG1 SZRD1 NCKAP1 EMP2 PDXK GMDS AK1 CPA6 USP42 TPI1 ADGRG6 SYNCRIP ARID4B DNASE1 VMP1 WDR59 PCMT1 ATAD2 SLC39A11 CSNK2A2 CENPP PCYT1A LRIF1
PHACTR4 MSI2 DDX6 CD2AP PBX3 SYT1 RPS19 PPP3CA PCYOX1 SASH1 PRRC2B CENPE PXDN POLR2A RHOBTB3 TGOLN2 ABCA3 STK24 PXMP2 MESD UBAP2L PRKCH MVD SEC13 TACC1
CSDE1 GAPVD1 TMED10 HS6ST3 ZNFX1 GNAQ SIL1 POTEF MAP3K20 HSP90B1 MRTFA ZFAND3 RASSF8 SKA2 PFN1 ANKRD12 DNAJC5 RPS7 TRAP1 BTAF1 MTDH DENR THADA RPS6 MLLT3
PPM1G DCLRE1C CA12 LRP1B KTN1 DDX42 ARHGAP24 SQLE RRP1B DEPDC1B SMC1A ARPC2 GFPT1 PPP6R3 UBA6 ANKIB1 FASN VPS72 TRIM37 PIK3CB DIP2C SULF2 CHD6 UVRAG MAP2K1
PLXNA4 LOC112694756 DHCR7 RPS3 RASAL2 MYO1D SMC4 TAF3 MASTL MCM4 GNAS VCP ADIPOR2 CCNI WWOX WNK1 NFIB IMMP2L HACD2 SCD BMP7 PRKRIP1 GRB2 KDM2A SMYD3
GPC6 DENND4C HECTD4 IFITM3 KIF23 DIAPH3 E2F3 PTPRS H3-3B PKM BCL2 LARP1 ANLN NEBL ZHX3 GOLGA4 TUBB SLC1A5 ACTN4 RNF24 PDS5A TMEM164 PCSK6 UBE2R2 SH3BP5
MBNL1 TENT2 EIF4G3 METTL16 ZFR SMG6 BAZ1A BAZ1B ZNF217 RNF168 GPBP1 UACA GATAD2B ZNF367 ATP6AP1 CDK5RAP2 MYH14 HIP1 MCCC2 NOL11 MAP3K1 RBPMS POLR1A PROC CSE1L
BPTF APBB2 WIPI1 UGGT1 BRCA1 RBM39 RPLP1 HECTD1 HNRNPC FAM222B TMED9 KPNB1 HM13 NUP54 TPR BMPR2 BCLAF1 SMG5 TAMM41 ETF1 ZRANB3 TTC28 SYNE2 TBC1D16 CBFB
UBE2E1 PLEKHA6 MACROD2 ARHGAP26 SPNS1 AURKA HADHA ASAP1 ATP2B1 CCND1 RPS21 RTN3 FANCC EXOC4 LRPPRC STAT1 SPECC1 GPATCH8 RPN1 NBEAL1 TEX2 DICER1 PRR11 POGZ HUWE1
LUC7L3 THOC2 BMPR1A PMEPA1 PHYKPL TRIM25 NVL LSM14A SNX8 NUP153 RPL35 TEAD1 RALY CLDN3 LLGL2 PRPF6 PRKDC NUP98 ENO1 SETX MLLT10 ACAP2 NR2F2 NUP160 TUFM
PITPNB HLA-E KHDC4 LDLR KMT2A SUGP2 CLPTM1 ACTG1 BSG COX4I1 SRGAP2 LDLRAD4 SFTPA2 CALR ACTN1 FBXL17 ASH1L STYXL1 PPIB FANCI CLTC MICU1 NALF1
